Organism: Homo sapiens
Source: Enrichr library HDSigDB Human 2021
Set type: gene signatures collected for Huntington's disease research
Resource: https://www.hdinhd.org/

Genes (54):
- ACSBG2 (acyl-CoA synthetase bubblegum family member 2)
- ACTRT3 (actin related protein T3)
- BCL2L15 (BCL2 like 15)
- BTNL2 (butyrophilin like 2)
- CD300LD (CD300 molecule like family member d)
- CD300LF (CD300 molecule like family member f)
- CLRN3 (clarin 3)
- CSNK2A2IP (casein kinase 2 subunit alpha' interacting protein)
- CYP2D6 (cytochrome P450 family 2 subfamily D member 6 (gene/pseudogene))
- CYP2D7 (cytochrome P450 family 2 subfamily D member 7 (gene/pseudogene))
- DMTF1 (cyclin D binding myb like transcription factor 1)
- ECI2 (enoyl-CoA delta isomerase 2)
- EEF1AKMT3 (EEF1A lysine methyltransferase 3)
- FRK (fyn related Src family tyrosine kinase)
- GPR6 (G protein-coupled receptor 6)
- HAND1 (heart and neural crest derivatives expressed 1)
- HNF1A (HNF1 homeobox A)
- HOXA1 (homeobox A1)
- HOXC13 (homeobox C13)
- HSD3B1 (hydroxy-delta-5-steroid dehydrogenase, 3 beta- and steroid delta-isomerase 1)
- HSD3B2 (hydroxy-delta-5-steroid dehydrogenase, 3 beta- and steroid delta-isomerase 2)
- HTR4 (5-hydroxytryptamine receptor 4)
- ICOS (inducible T cell costimulator)
- KLRB1 (killer cell lectin like receptor B1)
- MAP3K7CL (MAP3K7 C-terminal like)
- MAT1A (methionine adenosyltransferase 1A)
- MNDA (myeloid cell nuclear differentiation antigen)
- NPY2R (neuropeptide Y receptor Y2)
- NUP50 (nucleoporin 50)
- PDILT (protein disulfide isomerase like, testis expressed)
- PMIS2 (PMIS2 transmembrane protein)
- PYHIN1 (pyrin and HIN domain family member 1)
- RAD51AP2 (RAD51 associated protein 2)
- RASEF (RAS and EF-hand domain containing)
- RNF17 (ring finger protein 17)
- SAMD13 (sterile alpha motif domain containing 13)
- SCN4A (sodium voltage-gated channel alpha subunit 4)
- SLC10A1 (solute carrier family 10 member 1)
- SLC22A2 (solute carrier family 22 member 2)
- SLC30A8 (solute carrier family 30 member 8)
- SLC5A4 (solute carrier family 5 member 4)
- SPP2 (secreted phosphoprotein 2)
- STKLD1 (serine/threonine kinase like domain containing 1)
- TAFA3 (TAFA chemokine like family member 3)
- TMCO5A (transmembrane and coiled-coil domains 5A)
- TMCO5B (transmembrane and coiled-coil domains 5B (pseudogene))
- TMEM139 (transmembrane protein 139)
- TMEM184A (transmembrane protein 184A)
- TOPORSLP (topoisomerase I binding, arginine and serine rich like, pseudogene)
- TRAV30 (T cell receptor alpha variable 30)
- TRAV34 (T cell receptor alpha variable 34)
- TRPM1 (transient receptor potential cation channel subfamily M member 1)
- TTC39DP (tetratricopeptide repeat domain 39D, pseudogene)
- ZFP57 (ZFP57 zinc finger protein)

Gene set: Genes Down-Regulated By 1.0 Mg/Kg PDE10A Inhibitor In Striatum Of HdhQ175 Mice GSE89505
Study: GSE89505
